CPC006 A673 6H-ag14361-25.0
Homo sapiens, Enrichr library LINCS L1000 Chem Pert

Set type: genes differentially expressed after treatment with a drug or compound
Resource: https://clue.io/

Up-regulated or higher (69):
- SLC27A3 (solute carrier family 27 member 3)
- ATP2B3 (ATPase plasma membrane Ca2+ transporting 3)
- ICAM1 (intercellular adhesion molecule 1)
- RASA1 (RAS p21 protein activator 1)
- G3BP2 (G3BP stress granule assembly factor 2)
- PTPRF (protein tyrosine phosphatase receptor type F)
- BLOC1S1 (biogenesis of lysosomal organelles complex 1 subunit 1)
- CALM1 (calmodulin 1)
- DUSP7 (dual specificity phosphatase 7)
- NR0B2 (nuclear receptor subfamily 0 group B member 2)
- CCNB1 (cyclin B1)
- RTN3 (reticulon 3)
- AKR1B1 (aldo-keto reductase family 1 member B)
- IL16 (interleukin 16)
- ATXN2L (ataxin 2 like)
- DEFB1 (defensin beta 1)
- XPO7 (exportin 7)
- CDK13 (cyclin dependent kinase 13)
- CDH9 (cadherin 9)
- GP9 (glycoprotein IX platelet)
- GART (phosphoribosylglycinamide formyltransferase, phosphoribosylglycinamide synthetase, phosphoribosylaminoimidazole synthetase)
- KCND3 (potassium voltage-gated channel subfamily D member 3)
- LHX1 (LIM homeobox 1)
- CCND3 (cyclin D3)
- ADRA1A (adrenoceptor alpha 1A)
- NVL (nuclear VCP like)
- ALDH6A1 (aldehyde dehydrogenase 6 family member A1)
- CREB3L1 (cAMP responsive element binding protein 3 like 1)
- ITGB4 (integrin subunit beta 4)
- APOOL (apolipoprotein O like)
- FUBP1 (far upstream element binding protein 1)
- RAB3GAP2 (RAB3 GTPase activating non-catalytic protein subunit 2)
- CROCCP3 (CROCC pseudogene 3)
- DNASE1L2 (deoxyribonuclease 1 like 2)
- BTBD7 (BTB domain containing 7)
- DPT (dermatopontin)
- COL4A3 (collagen type IV alpha 3 chain)
- CENPS (centromere protein S)
- ADCK2 (aarF domain containing kinase 2)
- AGA (aspartylglucosaminidase)
- E2F1 (E2F transcription factor 1)
- ASPH (aspartate beta-hydroxylase)
- BLTP1 (bridge-like lipid transfer protein family member 1)
- AKTIP (AKT interacting protein)
- ANK1 (ankyrin 1)
- BMAL1 (basic helix-loop-helix ARNT like 1)
- C6orf120 (chromosome 6 open reading frame 120)
- NFIB (nuclear factor I B)
- NIPSNAP1 (nipsnap homolog 1)
- KAT6A (lysine acetyltransferase 6A)
- SMIM7 (small integral membrane protein 7)
- ETF1 (eukaryotic translation termination factor 1)
- DYRK2 (dual specificity tyrosine phosphorylation regulated kinase 2)
- BHMT2 (betaine--homocysteine S-methyltransferase 2)
- LMX1B (LIM homeobox transcription factor 1 beta)
- LRBA (LPS responsive beige-like anchor protein)
- PLEKHH3 (pleckstrin homology, MyTH4 and FERM domain containing H3)
- HNRNPH2 (heterogeneous nuclear ribonucleoprotein H2)
- CCN2 (cellular communication network factor 2)
- KRT5 (keratin 5)
- FAS (Fas cell surface death receptor)
- HIF3A (hypoxia inducible factor 3 subunit alpha)
- UGDH (UDP-glucose 6-dehydrogenase)
- MFNG (MFNG O-fucosylpeptide 3-beta-N-acetylglucosaminyltransferase)
- BTN2A1 (butyrophilin subfamily 2 member A1)
- BNIP3L (BCL2 interacting protein 3 like)
- TIMP3 (TIMP metallopeptidase inhibitor 3)
- CLCN6 (Cl-/H+ antiporter 6)
- OGT (O-linked N-acetylglucosamine (GlcNAc) transferase)

Down-regulated or lower (99):
FAM163A, ZSCAN18, TAPBPL, DLAT, COPS8, LGI1, PSG1, HEG1, PYY, ABCD3, GFI1B, MBD1, ZNHIT2, CCDC40, ICAM3, ATP6V1C1, EIF5, GCG, ANKRD36BP2, MYDGF, HCG4, XPNPEP2, GHITM, CRBN, CFLAR,
AP3S2, BIRC3, DPM3, ERC2-IT1, ARHGAP22, HSPH1, DBP, SINHCAF, FN1, PRUNE1, CIB2, XK, NRAS, FGF18, PRDX3, IKBKE, IGHM, MRM1, RFC5, PAGR1, HDLBP, ATF7IP, GRK4, CADM4, SMYD3,
ZNF586, ENOPH1, DMP1, GTF2F1, ARRB2, TRAPPC3, PSMA2, CHD7, ASB1, MELK, DNAJC1, CCDC33, EML3, PRDX6, ATP8B4, CEP97, ZNF669, PPP2R5D, FFAR2, DUSP1, CENPC, CXCL8, AGK, TSPAN3, CAPRIN1,
STAT5B, NRP2, NPAS2, IL1B, CDC16, AURKA, HDC, CCKAR, BCR, CNDP2, PTPRK, ATP2C1, HUS1, BABAM2, NRIP3, KIR2DL1, IL13RA1, ACTL7A, TIMM9, PPP1R14B, CNKSR1, STX4, ARHGEF40, S100A6
